BRD-K12502280_TG-101348_MDAMB231_3_h_1.11_um
Homo sapiens, Harmonizome dataset LINCS L1000 CMAP Signatures of Differentially Expressed Genes for Small Molecules

Set type: small molecule perturbation
Association: gene-small molecule associations by differential expression of gene following small molecule perturbation
Measurement: gene expression by L1000 assay

Increased expression (46):
- TSC22D3 (TSC22 domain family member 3)
- HERPUD1 (homocysteine inducible ER protein with ubiquitin like domain 1)
- CCND2 (cyclin D2)
- TOB1 (transducer of ERBB2, 1)
- FABP4 (fatty acid binding protein 4)
- ARG2 (arginase 2)
- 1060P11.3
- NR4A2 (nuclear receptor subfamily 4 group A member 2)
- ITM2A (integral membrane protein 2A)
- SPRY1 (sprouty RTK signaling antagonist 1)
- PCDH9 (protocadherin 9)
- NR2F6 (nuclear receptor subfamily 2 group F member 6)
- ADH1B (alcohol dehydrogenase 1B (class I), beta polypeptide)
- ASNS (asparagine synthetase (glutamine-hydrolyzing))
- CAV1 (caveolin 1)
- HSPA1A (heat shock protein family A (Hsp70) member 1A)
- LCN2 (lipocalin 2)
- PHGDH (phosphoglycerate dehydrogenase)
- DDIT4 (DNA damage inducible transcript 4)
- NELL2 (neural EGFL like 2)
- NEDD9 (neural precursor cell expressed, developmentally down-regulated 9)
- CHL1 (cell adhesion molecule L1 like)
- COL3A1 (collagen type III alpha 1 chain)
- LPL (lipoprotein lipase)
- ETV5 (ETS variant transcription factor 5)
- AKR1C2 (aldo-keto reductase family 1 member C2)
- CTH (cystathionine gamma-lyase)
- AKR1B10 (aldo-keto reductase family 1 member B10)
- CAV2 (caveolin 2)
- AKR1C1 (aldo-keto reductase family 1 member C1)
- LAPTM4B (lysosomal protein transmembrane 4 beta)
- HPGD (15-hydroxyprostaglandin dehydrogenase)
- TSPAN12 (tetraspanin 12)
- RGS2 (regulator of G protein signaling 2)
- HSP90B1 (heat shock protein 90 beta family member 1)
- PSAT1 (phosphoserine aminotransferase 1)
- YBX3 (Y-box binding protein 3)
- DCN (decorin)
- PRKAR1A (protein kinase cAMP-dependent type I regulatory subunit alpha)
- PCSK1 (proprotein convertase subtilisin/kexin type 1)
- MTSS1 (MTSS I-BAR domain containing 1)
- CHAC1 (ChaC glutathione specific gamma-glutamylcyclotransferase 1)
- CCR7 (C-C motif chemokine receptor 7)
- PTGDS (prostaglandin D2 synthase)
- SIK1 (salt inducible kinase 1)
- CDKN1A (cyclin dependent kinase inhibitor 1A)

Decreased expression (32):
ADM, ALCAM, TIMM8B, GSTO1, CD24, EVI2A, TFF1, XIST, DKK1, GPX1, MAFB, NREP, SERPINA1, BMP4, MAGEA6, FBN2, JUN, VSNL1, SPARC, IRS1, KRT19, TACSTD2, MAGEA3, BEX1, FZD7,
APOA2, SCAND1, OXA1L, SFRP1, MFSD12, PDZRN3, ZNF185
